Organism: Homo sapiens
Source: DSigDB
Evidence: expression signature from Connectivity Map microarrays

Up in MCF7 cells (9):
CD55, GDF15, DDIT3, ASNS, SLC7A11, KLHL24, CHAC1, DDIT4, VEGFA

Up in PC3 cells (3):
SLC4A7, EDEM3, ZNF652

Compound: clofilium tosylate
